# 3-Methylcholanthrene-23 uM in DMSO-Rat-Primary rat hepatocytes-0.67d

Organism: Rattus norvegicus
Source: Enrichr library DrugMatrix
Set type: genes differentially expressed in rat or human cells and tissues after a compound
Resource: https://ntp.niehs.nih.gov/drugmatrix/

Up-regulated or higher (351):
Itprid2, Tes, Rpl29, Sparc, Tagln2, Bysl, Fkbp11, Ppp2r1b, C1h11orf98, Decr1, Cnn2, Rpl12, Enc1, Comt, Abhd2, Serpina3n, Scamp2, Skap2, Gc, Dio3, Creld2, Gclc, Bin1, Abhd17c, Glod5,
Mrpl41, Depp1, Clk2, Arl8b, Dgat2, Ddx21, Bzw1, Vps11, Pmpca, Mfn2, C9, Nherf1, Dynll1, Pkdcc, Atp5f1d, Psmc1, Pmvk, Pcbp1, Ddx39a, C13h1orf115, Cyp1a2, Ugdh, Popdc2, Ibsp, Gripap1,
Adora3, Ccng1, Rexo4, Pdlim1, Egln1, LOC685548, Egln3, Spcs3, Top1, Cp, Pabir1, Eif4a1, Dmac2, Nfe2l2, Btg2, Map2k1, Cyp1a1, Rps6, Gstm1, Rabl6, Sars1, Pole4, Hnrnpm, Lsr, Pts,
Prelid1, Apoc1, Tubb5, Slc27a2, Banf1, Pfdn2, Itgb1, Cyp26b1, Rps11, Pkp2, Clu, Stmn1, Dot1l, Eef2, Sox4, RGD1561181, Osgin1, Rbp1, Myadm, Ywhag, Cyb5a, Kcna2, Col4a1, Xpo1, Cr1l,
Tgif1, Nup153, Dusp22, Cog3, Tecpr1, Rpl32, Ubl3, Cyp2c22, Nap1l4, Vangl1, Manf, Gpx2, Dusp2, Tmed10, Orm1, Pgam1, Srxn1, Uqcrh, Emc3, Coa5, Mgmt, Tubb4b, Bms1, Nlgn2, Pttg1ip,
Pccb, Cxcl10, Dnaja2, Sft2d1, Baz1b, C1qbp, Nek9, Dusp3, Rfwd3, Tm4sf4, Sdf2l1, Nptxr, Eif3h, Serpinb9, Rab6a, Sf3b2, Sertad1, Lars1, Anxa5, Cdh1, Tagln, Inhbe, Tjp2, UGT1A6, Slc40a1,
Eif3a, Mast4, Psmb4, Ube2z, Psme3, Rhog, Gabarap, Glmp, Marcksl1, Cyp2c11, Ybx3, Ppfibp1, U2surp-ps1, Prps1, Slc2a1, Zfp598, Stap2, Plat, Mgat3, Ttn, Vegfa, Vps51, Bag3, Gdi2, Hspa8,
Septin2, Dnpep, Bmp1, Esam, Gfer, Hmox1, Ccni, Tbca, Hmga2, Jpt2, Rpl23, Ephx2, Atp5mc3, Nr1h3, Timm8a1, Nme1, Cxcl9, Polr3a, Npc2, Dennd5a, Rps7-ps20, A2m, Ndrg1, Hmgn1, Mapk6,
Mfge8, Ethe1, Rraga, Grk2, Cdkn1a, Chmp5, Gypc, Chordc1, Slain2, Dync1i2, Oser1, Cyp2c6, Rbm10, Mst1, Med1, Ccn2, Glrx3, Nudt21, Plbd2, Ube2j2, Akr1a1, Smad5, Paics, Prkci, Ubqln1,
Acsl1, Bri3, Ap2m1, Cltc, Fth1, Tacr1, Stk38, Eef1g, Fabp1, Tgoln2, Hspa5, Tceal9, Pecr, Creg1, Camk2g, Nr0b2, Tpt1, Wbp1l, Npm1, Pdia3, Tmem222, Tsc22d1, Kmt5c, Pi4ka, Rars2,
Arl1, Iars1, Mgat4b, Wfdc2, Prr13, Rps8, Ccdc51, Fetub, Cdh17, Lrrc42, Eif2b4, Sult1a1, Rps5, Pqbp1, Fads3, Rufy1, Arfgef1, Txnl4b, Pdia4, Prdx1, Rrp7a, Fam162a, Afg3l2, Tcp1, Hprt1,
Sdf4, Yars1, Psma4, Eif4ebp1, Acsl4, Cycs, Mtus1, Cd63, Cfl1, Fahd2a, Nedd4, Dclre1a, Rpl35a, Rab11a, Apoa1, Slc3a2, Prkd2, Zfp688, Trappc10, Pnrc1, Gstp1, Agt, Abcc2, Ldha, Pdrg1,
Dpyd, Gnptg, Nptn, Lypla2, LOC100910973, Atp6v1a, Copb2, Fgb, Fat1, Sert1, Cxcl1, Sod2, Ccl2, Lmbrd1, Gspt1, Myh9, Ctsl, Plin3, Arf4, Serpina10, Gbe1, Msmo1, Fmo5, Psenen, Furin,
Clta, Pgap6, C4bpb, Canx, Cdv3l1, Grpel1, Ctf1, Tmed2, Ak3, Tardbp, Acads, Apoa2, Vdac2, Nqo1, Psma6, Tm9sf2, Sult1e1, Klf6, Anp32a, Ca3, Adm, Ppp2cb, Id3, Tpp1, Smox,
Tuba1b

Down-regulated or lower (249):
Abcf1, Acaa2, Acadl, Acadvl, Acta2, Adam15, Adora1, Adss2, Ak2, Akr7a3, Alb, Aldh3a2, Anapc11, Anapc2, Apcs, Apoe, Apoo, Arhgef18, Arhgef7, Arl6, Arl6ip5, Armc10, Arpin, Atp5f1a, Atp5mc2,
Atp5pb, Atp5po, Atp6ap2, Atp6v1h, Azgp1, Babam2, Bcap31, Bsg, Btf3, C18h18orf32, C2, C5h1orf174, Calm2, Camk2n1, Cavin3, Cd2ap, Cdc50a, Cfi, Churc1, Cks2, Clcc1, Clpp, Cnp, Comtd1, Cope,
Cops6, Cops9, Copz1, Cox18, Cox19, Cox7a2l, Cox7b, Cpb2, Cstb, Ctsd, Dalrd3, Dcakd, Ddi2, Ddx6, Dhrs1, Dmac1, Dnajc15, Dus1l, Dynll2, Echdc1, Lbp, Eif2s1, Eif5, Enpp3, Epcam,
Ephx1, Fabp7, Fam111a, Fam120a, Fez2, Fnbp4, Ftcd, Gnb1, Gpnmb, Grhpr, Gsta2, Gsta3, Gstt3, Guk1, Gusb, Hadh, Hadhb, Havcr1, Hcfc1r1, Hirip3, Hmgn3, Hnrnpa1, Hp, Hrg, Hsbp1,
HSD3B, Iftap, Ints14, Ip6k1, Irf7, Isy1, Jtb, Jup, Kcnj8, Kdelr2, Pnp, Lamp1, Larp7, Lcn2, Ldhal1, Lgals3, Lgals8, LOC684894, Lurap1l, Masp2, Mat2b, Mcee, Micos10, Mogs, Mpc1,
Mrfap1, Mrpl14, Mrpl15, Mrpl28, Mrpl42, Mrpl53, Mrps33, Msrb1, Mterf4, Mvk, Myo9b, Ndufa5, Ndufaf8, Ndufb5, Ndufb8, Nme2, Nme3, Nup37, Oas1k, Orc6, Pah, Parp2, Pfdn1, Pgk1, Pgrmc1,
Phb2, Pigr, Plg, Plpp7, Polr1h, Pon1, Ppa1, Psat1, Psma5, Psmb3, Psmb7, Psmc2, Psme1, Ptgr1, Puf60, Rab17, Rack1, Rarres2, Rbbp7, Rbis, Rexo2, RGD1564906, Rnase4, Rnf10, Rnf19a,
Rnh1, Rnls, Rpl10, Rpl10a, Rpl6, Rps10, Rps15, Rps17, Rps19, Rps20, Rpsa, RT1-Da, S100a13, S100a16, Sc5d, Sdcbp, Sdhb, Sec11a, Selenop, Selenow, Serp1, Serpina3c, Sft2d2, Shfl, Slc22a18,
Slc25a3, Slc2a9, Smpd1, Snrpd1, Snrpel1, Snw1, Srsf11, Srsf5, Stk3, Stmp1, Stx4, Swi5, Taldo1, Tars1, Timm10, Timm13, Tmem128, Tmem14c, Tmem176a, Tmem256, Tmem41a, Tmem43, Tmod3, Tprg1l, Tram1,
Tsku, Ttc19, Txn1, Ube2b, Ube2g2, Ube2l6, Ugp2, Ugt2b15, Uqcc2, Uqcrc2, Urah, Urod, Uso1, Usp18, Usp48, Vdac3, Vmp1, Vps29, Vtn, Wsb2, Xylb, Yrdc, Zfp36l1, Zfx
